Gene set: acacetin-2189
Species: Homo sapiens
Database: Harmonizome dataset CMAP Signatures of Differentially Expressed Genes for Small Molecules
Set type: small molecule perturbation
Association: gene-small molecule associations by differential expression of gene following small molecule perturbation
Measurement: gene expression by microarray

Increased expression (99):
ALDH8A1, PLD3, CBX5, MT1H, PLSCR3, GRIP2, N4BP2L2, RUNDC3B, SPART, MSH4, RRN3P1, CHST7, KRCC1, PAQR6, PRDM10, FGD1, TNFRSF10D, NEB, MT1M, FLRT1, EFCAB6, NT5E, CLEC4A, SLC30A1, CORT,
KLRA1P, ABCG1, MT1E, JMJD6, PDE10A, SLC26A4, CREM, STAB1, MOG, SMIM7, MT1X, CCL20, RTCA, SMARCD1, MT2A, IGFALS, RRAS2, MAPK8IP1, ITGB5, PSKH1, MT1G, SCG5, GRIN1, CLTA, NR4A3,
BCL2L10, AVIL, RPL31, DZIP3, AOC3, SLC6A6, ST20, TF, TPH1, CYP3A5, MICOS10P1, CYP27B1, PML, CDH11, MMP25, FLOT1, CFAP410, MT1F, AFDN, RFPL3S, PDZK1, OVGP1, ZNF137P, LOC157562, PRKRIP1,
APOLD1, TAF9B, DRC4, PCK1, HTR2B, RAC3, APBA3, TP53I11, LDLRAD4, GCM1, BTBD18, REC8, HCRT, MT1HL1, SYTL2, FAAH, SORBS3, ZBTB1, RNFT2, CCDC71, ABCF2, MYH15, ABCC2, CDKL3

Decreased expression (99):
EMILIN2, PLEKHA5, ADRB2, CD101, LZTS3, ARHGAP10, FUCA1, ATP10D, NIPAL2, SPINT1, HIVEP3, SLC44A1, TUT1, FAAP100, BBS7, PPP4R3B, VNN1, ZW10, PDZD7, VPS39, IRF8, OCEL1, PRRG4, EFNA3, SLC2A9,
ZNF219, TIPARP, ARHGEF3, TUBA3C, ZC4H2, BIK, LPAR6, CHST12, AGL, POMT1, CD300C, HDAC9, PTTG1, ACP3, MX2, TM7SF3, CBX7, CCDC69, LXN, NEAT1, ISOC1, NFE2, SLITRK5, GCNT1, GTPBP8,
RAP1GAP2, CD244, GTF2IRD1, TRIM22, IFT81, CASP6, TRIM25, IRAG2, HSPA4L, DEPTOR, LGR4, FBXO46, EEIG1, MSRB1, TUBB2A, SLC2A6, POLR1F, ETV4, DEPDC5, USB1, CEBPA, CAMKMT, CCR2, ABCA5, RCBTB2,
SP140L, ADCY7, SPC25, SURF2, GBA1LP, GK3, ZC3H12A, PLA2G15, NCF1C, DYNC2H1, ERN2, PARG, INPP4B, TMEM53, CX3CR1, MYL12B, BATF, DACH1, H1-10, FCGR1A, ZBED8, ARRB1, SLC22A5, ADAP2
